Organism: Homo sapiens
Source: Harmonizome dataset LINCS L1000 CMAP CRISPR Knockout Consensus Signatures
Set type: gene perturbation
Association: gene-gene associations by differential expression of gene A following perturbation of gene B
Measurement: gene expression by L1000 assay

Increased expression (250):
TGFBI, JCHAIN, IL7R, LEF1, DAXX, HSPB1, IFI6, CXCL13, SAT1, EIF5A, SIRT3, SORD, CHKB, TMEM158, GSDME, ERAP2, TAPBP, GPRC5A, CAMK2N1, ISG15, CNPY3, IDO1, SCUBE2, CFB, AKAP8L,
CAV1, PIEZO1, EHBP1L1, APOBEC3B, HSD17B6, CTSH, PRKCZ, FGFR2, DGKA, ISG20, CAST, FKBP14, RCAN1, TGFB1I1, OAS2, ASNS, OAS3, CHPT1, GCLC, CLU, SMAD3, ZKSCAN1, TRIB2, PLPP1, RPS4Y1,
AQP3, IFI44L, ZNF652, PLK2, RIOK3, GSTZ1, KANK1, ID3, SLC7A11, MAGEB2, CLIC3, RETREG3, OAS1, HERC6, CASP2, ABHD4, POU2AF1, TARP, CCL5, H2BC5, BTN3A2, NBL1, ERBIN, ADIRF, CCR7,
MAD1L1, MPHOSPH8, MX1, CUTA, BAMBI, SLC3A2, MAOA, SLAMF7, TBL1X, TFR2, LCN2, HMGA1, PENK, GARS1, NOTCH2NLA, SIDT2, BLVRB, CD99, ACP3, MLPH, OASL, ITGB4, TCF7, LITAF, PSAP,
NOTCH1, FXYD3, PCP4, PHACTR4, PLSCR3, EIF2AK2, FGFR3, KYNU, GREB1, GDF15, NT5E, PLXNB2, GNMT, TNFAIP2, CSRP1, IL2RB, NID1, TRIM8, CCNB2, SSX1, SMTN, DNAJB2, CHAC1, OARD1, PMEPA1,
SPR, ZFP36L1, ZNF394, EIF1AY, CD3E, ZBTB38, TNFRSF21, BIRC3, NEFH, ACTN1, DUSP5, NPY, MARCHF8, MICALL1, PACSIN2, BTN3A3, ARPP19, ARAP2, RHOC, BTN3A1, LAMA3, COL4A5, MEPCE, ETS1, GLUD1,
SLC26A3, ZNF217, PLVAP, HLA-DOB, PSMB9, EHMT2, AGPAT1, SPOP, PTP4A1, IFIT3, PIR, IGF2BP3, ACOT9, ARL4A, PARP12, DKK1, KLK3, GJA1, TSPAN31, IRF1, MALL, SLC44A4, ERBB2, SNAI2, CHRDL1,
SOCS2, DLX2, ST6GAL1, TM9SF3, RTP4, ADARB1, PSMB8, POLR2J2, PXDC1, CD79A, FZD1, CYBRD1, DRAP1, QPRT, FCMR, LGALS3BP, SIAH2, REL, H2AC6, GUSBP3, AVPI1, SLC7A8, FBXO7, SFN, ETFB,
IRS1, CXCL10, SPOCK1, APOBEC3G, LYPD1, CYBA, PDLIM1, HIRA, DHRS3, FOXF2, RNF10, RND3, CLMN, IFIT1, TGM2, TBC1D8, SELENBP1, COL4A6, SULT1A1, SMARCA4, CASP8, CA12, RAB21, NKX3-1, DMBT1,
PCK2, LBH, DUSP3, UBB, MT1M, HOXA1, PON2, CPB1, TMT1A, WIPI2, ELOVL1, CD40, TMEM131L, NES, GNAL, MVP, MID1, MX2, PTGES, LY9, CEP68, RNF167, ITPK1, ADH5, KLK2

Decreased expression (250):
ADGRL2, S100A8, VTCN1, LGR5, TOX, ERBB4, FAR2, MGP, SPP1, PROM1, GUCY2C, CIAO3, MNAT1, UCHL1, SSBP2, GOLT1B, POSTN, GAS1, KCTD12, SNX7, FBN2, PAM, ARHGDIB, GAB2, PXDN,
CHI3L1, DLK1, DNMT3A, DZIP1, CLDN10, TMEM70, S100A9, CXCL12, KHDRBS3, PMM2, DENND1B, SLIT2, SERPINB4, S100A7, ASCL1, IL17RB, ACKR3, BBOX1, MAB21L1, RGS13, SLC7A7, SAMSN1, BEX1, GLA, EMX2,
SLC27A6, CCR1, DACH1, PDHX, MPO, LMAN1, FZD6, LIMCH1, PTPRE, IMPA2, ADAMTS5, SCGB2A1, CD164, S100A12, HOPX, PKP2, TUBB6, MEG3, PLCB4, SNHG14, ANKRD46, YTHDF1, DCPH1, RPRD1A, RET,
SLC38A1, RIMBP2, DPYD, MS4A3, RHOBTB1, EDN3, COMP, SLC27A3, RCBTB2, IRAK3, NOX4, DDAH1, COQ9, SULF1, ARHGAP32, ZNF22, B4GALT6, CYB5A, MAP7, TMEM176B, PDHB, COL15A1, SERPINB3, HACD3, FABP7,
TCERG1, HS3ST1, CDH2, CSTA, NUDT21, CRABP2, CAPN6, CLNS1A, SCGB1D2, ASRGL1, STAU2, WASHC5, MRPL48, CD34, CDH12, RAPGEF5, GPNMB, GRAMD1B, RNASE2, ANGPT1, SIRPA, VIM, HSPA14, RUNX1T1, MYO6,
AMIGO2, ERG, CTSC, XPO7, EGR2, KRT15, DSP, ATP5F1C, NPR3, RGS16, MYB, FXYD6, SHB, PLEKHJ1, NTS, EPB41L1, CCN3, IFRD2, TMEM126B, MRPL19, RAD51AP1, STX3, ST3GAL6, EMP1, FUT8,
PAPSS2, LRRC8B, CLEC2B, PTPRD, SLC25A32, ANKRD6, ESR1, MPPED2, SDHB, NBEA, CHEK1, TMED10, LRRC49, COMMD9, SMCO4, CD55, LRP2, CIAPIN1, ME3, NFKBIA, TFEC, KBTBD11, COL3A1, PTDSS1, NECTIN3,
ARMCX1, EFNA5, HCRTR1, AZU1, CDH3, ACTA2, AURKB, CLC, HGF, CALR, MB, MKNK1, BAALC, NPTX2, FGFR1, RECK, LGR4, EIF3E, SOX17, DAB2, LTF, FUT1, CFAP20, FGF14, CALCA,
GAL, GTPBP8, SIX1, ALOX5AP, SYNE3, TASOR2, BSPRY, EAPP, SOSTDC1, NFASC, OXTR, BGN, SLC39A8, DSCC1, JRKL, PELI2, RERGL, CCR2, TUSC3, VSIG4, PNMA8A, STXBP6, NCALD, NRCAM, PSMA7,
TFDP1, NR4A2, CRYZ, TMEM176A, ABCB1, HMGN3, TPPP3, WFDC2, POLR3K, CSF3R, NARS2, PDZK1, ARFGEF2, UXT, ELOC, SLC35G2, WASF1, STX1A, BEX4, FBP1, TXNDC9, ANK2, CYP17A1, CILP, SLC2A3

Gene set: EXT1
exostosin glycosyltransferase 1. This gene encodes an endoplasmic reticulum-resident type II transmembrane glycosyltransferase involved in the chain elongation step of heparan sulfate biosynthesis. Mutations in this gene cause the type I form of multiple exostoses. [provided by RefSeq, Jul 2008] (NCBI Entrez Gene Database, 2131)
Link: https://ncbi.nlm.nih.gov/gene/2131
